Gene list: AC-10-JK64_1uM
Species: Homo sapiens
Database: Harmonizome dataset NIBR DRUG-seq U2OS MoA Box Gene Expression Profiles
Description: Dose=1uM (Novartis)
Set type: drug perturbation
Association: gene-drug perturbation associations by differential expression of gene following drug perturbation
Measurement: gene expression by RNA-seq

Increased expression (53):
VIM, MYL6, LSM7, VAPA, CDC20, FKBP1A, PSMB5, UQCRQ, RPL18, PGP, RPL28, LGALS3BP, RPS28, THOC6, SCARA3, GAPDH, DESI2, ELOB, DCXR, RHOG, RPS21, SCAND1, PKIG, HSPB1, PAFAH1B3,
TRAP1, RPL18A, ATP5F1E, MYL12B, PPP1R7, RPL35, C19orf33, C12orf57, IDH3G, PSMB2, NDUFS4, UBE2T, EIF3K, S100A10, ROMO1, RUVBL2, TMEM160, NDUFA11, FAU, MRPL51, SF3B6, UBC, TPI1, PSMA2, CCDC121,
FES, RPS29, URGCP-MRPS24

Decreased expression (41):
- TMEM259 (transmembrane protein 259)
- MRPS9 (mitochondrial ribosomal protein S9)
- ISCA1 (iron-sulfur cluster assembly 1)
- RTL10 (retrotransposon Gag like 10)
- PEX14 (peroxisomal biogenesis factor 14)
- CDC42EP4 (CDC42 effector protein 4)
- RILPL2 (Rab interacting lysosomal protein like 2)
- CAPN1 (calpain 1)
- TMED9 (transmembrane p24 trafficking protein 9)
- ZNRF1 (zinc and ring finger 1)
- DHRS13 (dehydrogenase/reductase 13)
- RPTOR (regulatory associated protein of MTOR complex 1)
- SEC14L3 (SEC14 like lipid binding 3)
- SEC61A2 (SEC61 translocon subunit alpha 2)
- TWF1 (twinfilin actin binding protein 1)
- KDM1A (lysine demethylase 1A)
- BCL7A (BAF chromatin remodeling complex subunit BCL7A)
- IFNGR2 (interferon gamma receptor 2)
- HNRNPA2B1 (heterogeneous nuclear ribonucleoprotein A2/B1)
- G3BP2 (G3BP stress granule assembly factor 2)
- STK38 (serine/threonine kinase 38)
- CNTROB (centrobin, centriole duplication and spindle assembly protein)
- VEZF1 (vascular endothelial zinc finger 1)
- MBTPS1 (membrane bound transcription factor peptidase, site 1)
- CRMP1 (collapsin response mediator protein 1)
- NDUFAF8 (NADH:ubiquinone oxidoreductase complex assembly factor 8)
- TAB1 (TGF-beta activated kinase 1 (MAP3K7) binding protein 1)
- WDR1 (WD repeat domain 1)
- POFUT1 (protein O-fucosyltransferase 1)
- RPIA (ribose 5-phosphate isomerase A)
- MAEA (macrophage erythroblast attacher, E3 ubiquitin ligase)
- NEDD9 (neural precursor cell expressed, developmentally down-regulated 9)
- MAGEF1 (MAGE family member F1)
- TBC1D2 (TBC1 domain family member 2)
- TGM2 (transglutaminase 2)
- TOP1 (DNA topoisomerase I)
- STAT2 (signal transducer and activator of transcription 2)
- COL4A1 (collagen type IV alpha 1 chain)
- BRD1 (bromodomain containing 1)
- TRAPPC9 (trafficking protein particle complex subunit 9)
- SLC25A21 (solute carrier family 25 member 21)
